Knock Fto Cervical Cancer GSE133517 1
Homo sapiens, Enrichr library RNAseq Automatic GEO Signatures Human

Study: GSE133517
Set type: genes differentially expressed between conditions of a GEO RNA-seq study

Up-regulated or higher (250):
CD14, CCNE2, KRT19, STC1, TCF19, TSPAN8, TNFAIP2, DYNC2I2, PTMA, CAV1, FABP5, DESI2, UNC5B, TSHZ2, DDIT4, RASSF3, IFNGR1, DIAPH3, UCP2, F3, IFITM1, SLC39A8, CBFB, G0S2, FGFR3,
PI3, C14orf132, SUMO3, TNFRSF11B, LCN2, GINS3, LOXL2, IGFBP3, CDA, CPA4, BRME1, UNC13D, IL1B, ALPP, TGM2, KCNK2, AKR1B1, MMP2, TNC, AQP3, KRT16, PRIM1, PRKAR2B, SLPI, UGT1A7,
HR, TIMP3, TGFBI, SLC43A3, FBLN1, CDC45, MYH10, SHCBP1, PTGS1, EXO1, BUB1B, E2F2, RRM2, NOTUM, AOX1, TP53I11, BMPER, SYNE2, ANXA8L1, CNN3, SLC37A2, BMP6, CDC25A, DDX11, FAM111B,
MCM10, LRRC61, TIPIN, CLSPN, ENC1, AKR1C1, PTPRQ, KRT17, SCD, FADS2, CKS1B, GTF2A1, NES, TNS1, SMC2, CDK18, CDCA3, LAMA4, PTGS2, KRT80, IFITM2, ABCG1, CXCL1, KIF20A, VDR,
SERPINE2, SEMA3B, SERPINB5, CTC-295J13.3, FN1, IGFBP6, PRLR, SNCG, PRR5L, H2AZ2, CALD1, TRIP13, PLXND1, SPINK6, MT2A, VEGFA, NR2F1, THSD4, AMIGO2, C1QL1, ZBED10P, PCDHB14, ACAT2, PCSK9, TNS4,
DEK, EREG, MAGOHB, PLP2, ATAD2, CRIP2, KLHL4, ADAMTS1, ANLN, NRGN, EPB41L1, IQGAP2, COL6A1, MPZL2, CENPU, HSDL2, CENPM, CXCL8, MYC, CDC23, CDC6, LRP8, IGFBP4, SLC1A3, SYNPO,
MTFP1, HJURP, CEP55, KRT7, HELLS, PHGDH, IL1A, PLXNA2, FTO, AL513122.1, KRT15, DPYSL2, PRSS23, PAQR5, CCN3, ARK2C, ELOVL6, AKR1C3, UHRF1, EHF, CAT, ESPL1, DKK1, IL6, SEPTIN11,
AHNAK2, CYP4F12, FOXQ1, TNXB, CDH13, NUSAP1, NEURL1B, CTD-2116N17.1, S100P, ANGPTL4, TMSB4X, AKR1C2, TNFAIP3, SERTAD4, CTSC, IL20RB, MYO1G, CDK1, PTX3, PLAUR, ZNF367, NCAPG2, SREBF1, GALNT9, PLCE1,
PDE3B, SLCO4A1, TNS3, OAF, STMN1, SRP14, RP11-108O10.8, MAP2, MGLL, STEAP4, FADS1, JPH2, PITPNM3, SHISAL1, SBSPON, KCTD12, EFEMP1, KCNN4, ALDH3A1, CFTR, GAS2L3, NTN4, SPC25, ATG9B, INHBA,
PCDH7, AL513122.2, KCNK5, FZD1, TYMS, C11orf86, PLPP3, CNTNAP3, MAL2, TPD52L1, MCAM, VTN, RAB31, SORCS2, ADM, E2F1, CNTNAP1, H2AZ1, DIO2, RHOBTB3, GUCY1A2, LAMB3, SEPTIN10, EZH2, KITLG

Down-regulated or lower (250):
PPP6R1, STARD3, ATG4D, SEC24A, EIF3CL, YKT6, ZMAT3, ANKS1A, ACBD3, SKI, CTD-3214H19.4, CCNK, RBM18, PSPN, FDXR, TNIP2, AEN, APOL2, RRBP1, SUPT5H, DNAJB2, TPRG1L, KDM6B, WDR37, PI4KB,
WIPI1, NBR1, SRXN1, BAHD1, IFRD1, HBP1, FABP5P7, LRFN3, FASTKD5, ATF3, SPRING1, PPP2R5B, PEDS1, ZSCAN25, SYS1, CHPF, GOLGA2, ELL, BSDC1, GRINA, BAZ2A, MACO1, NATD1, KDM4B, ATOSA,
GAN, PTPMT1, SIN3B, IGF2R, MAP1S, CDS2, TCAP, RHBDL1, PLEKHA3, AOC3, AGPAT3, STK40, SELENOM, SLC43A2, RNF11, EFCAB14, ANKRD11, BRF2, QRICH2, GCC1, TBKBP1, SAT2, DTX2, TMEM127, MTMR3,
IQCE, GDE1, ZZEF1, FOSB, ZNF224, WASHC2C, PLPP5, LMTK2, DEXI, TMEM102, PML, CDKN1A, MAMDC4, BTN2A2, FBXO10, GOLGB1, RB1CC1, GPATCH2L, NDEL1, FYRD1, CBLL1, GAK, TMEM231, SESN2, SPATA18,
YPEL3, LATS2, RETREG3, ZFAND2A, MICOS10-NBL1, IFT57, PCNX3, MAP1LC3B, WNK4, AKIRIN1, BCAR1, CNNM4, IRGQ, BLOC1S3, YPEL5, PNPLA8, HSPB8, DEDD2, GTF3C1, AKAP8L, KLHL21, DDIT3, RAB12, LMBR1L, MTMR14,
KIF3B, REXO1, UBE2Q1, POM121, POFUT2, HSPA1A, ENTPD6, POM121C, VRK3, GADD45A, KMT2D, SLC26A11, PLEKHM1, XXBAC-BPG246D15.9, BBC3, H4C8, ZNF79, TRIM8, WIPI2, BTG2, USO1, MDM2, RAB8A, BICRA, BRPF3,
NUDT16L1, DAGLB, ZNF875, FAM193A, PIAS3, INPP5K, GABARAPL1, ABHD4, MED8, MAFF, BORCS6, CSRNP2, PRDM4, PDPK1, RNF10, ZNF771, CCDC17, TMEM115, ATP6V0C, CD7, STRADB, TECPR1, P4HA2, SERP1, SLC4A1AP,
HTT, MARCHF8, ZNF622, FBRS, KIF1B, UBE2H, FLYWCH1, ZNFX1, TPRN, AC026348.1, MYH14, CALCOCO1, TP53INP1, PHLDA3, PDRG1, TSPYL2, BEND7, TADA2B, TMEM184C, TTC17, UBR4, ZXDB, CHMP1B, SNX11, ZFAND5,
TIGD7, TMUB2, MARK4, PRKD2, RP11-383G6.4, FBXL19, OAZ2, KLHL24, RAB11FIP5, SLC38A7, ZFPM1, GFPT2, ZC3H3, TRIM62, ARMC7, GCLM, MIA3, TMEM167B, PLA2G4C, ARFIP2, ZER1, SCAMP2, SLC35H1, UBFD1, GOLGA3,
PIP5K1C, UBTD1, FOXL2, OSGIN1, IFITM10, CLDN15, SYVN1, TP53INP2, ZNF579, AP5Z1, CTDP1, BAK1, FOXO3B, ATG13, TMED7-TICAM2, PLK3, CYB5D1, RIOK2, AOC2, INPP5D, KDM7A, CTAGE4, ARRDC4, SLC29A3, SYNGR2
